Gene set: Zaltoprofen
Species: Homo sapiens
Database: Enrichr library LINCS L1000 Chem Pert Consensus Sigs
Set type: genes differentially expressed after treatment with a drug or compound
Resource: https://maayanlab.cloud/sigcom-lincs/#/Download

Up-regulated or higher (243):
ABHD17A, ACKR1, ACTG2, ADARB1, AFP, AHSG, AHSP, AKAP8L, AKR1B1, ALB, ANGPT1, ANKRD27, AOC3, APOA2, APOB, APOH, ARL4A, BAG2, BAMBI, BASP1, BID, BST2, CADM1, CASP10, CASP2,
CAV1, CCL19, CCL5, CCNG2, CD38, CD44, CD7, CDA, CDC34, CDC42EP3, CES1, CHEK1, CHN1, CHST2, CIB1, CKB, CLDN4, CNN1, COL4A5, COMP, COQ2, CPOX, CPSF1, CSAD, CSF2RB,
CTTN, CUX2, CXCL1, CXCL13, CXCL2, CXCL3, CXCL9, CYB561, CYC1, CYP1B1, CYP4B1, DACH1, DCLRE1C, DDX42, DHRS2, DLD, DLX5, DNMT3B, DUOX2, DUSP2, DYNC1I1, EEF1A2, EHBP1L1, EIF3B, EIF4G1,
EIF5A, EOGT, EXOSC4, FAIM, FAM171A1, FERMT2, FOXA1, FTL, FTSJ1, FUCA1, G0S2, G3BP2, GABRE, GALNT1, GATA2, GCLC, GCLM, GCNT1, GLUL, GMPR, GNAS, GNG11, GRWD1, GSPT1, GSR,
HACD1, HAUS3, HBD, HEPH, HIC2, HLA-DQA1, HMGCS1, HNMT, HOMER2, HSD17B11, HSPB8, HTRA1, ID1, IGF2BP3, IL18, IL1R1, IL2RB, IL32, IVNS1ABP, KCNAB1, KCTD12, KCTD5, KRT19, KYNU, LAMB1,
LAMP5, LAP3, LAPTM4B, LEFTY1, LEPR, LGALS1, LGR5, LIMCH1, LSS, MAGEA3, MB, MBNL1, MCAM, MCTP2, MCUR1, MECOM, MIOS, MKNK2, MLLT3, MRFAP1L1, MSMB, MTF2, MYH11, NCK2, NDNF,
NEFH, NOTCH2, NR2F1, NR3C1, NRBF2, NXN, OGA, OLFM4, ORC1, OSBPL9, PAICS, PCP4, PDGFC, PFDN4, PGC, PID1, PIM2, PIP4K2A, PLAC8, PNISR, PNKP, POP7, PPBP, PPID, PPOX,
PPP3CA, PRDX4, PRKAR2B, PSMD12, PTK2, PTK2B, RAB21, RAPGEF2, RARRES1, RBP4, REG1A, REG1B, REG3A, REXO2, RPP38, RPS6KB1, RTN2, RUNX3, SCRIB, SEC24D, SELENBP1, SELENOP, SEMA3C, SERPINB2, SKP2,
SLC14A1, SLC22A3, SLC25A13, SLC25A4, SLC39A4, SLC39A8, SMAD7, SMC1A, SMC4, SNAI2, SNAP25, SNCA, SQLE, SSR3, STAM, STK25, STK26, STON1, SV2B, SYNCRIP, SYT1, TARP, TATDN2, TBC1D9, TBK1,
TBX3, TCIRG1, TFPI2, TGFBI, THBS1, TIMP3, TNC, TNNT1, TNS3, TRAPPC6A, TRPM4, TSPAN13, TSPAN7, TSPYL4, UBE2M, WFDC1, XK, ZNF211

Down-regulated or lower (246):
TLE4, MT1H, BAALC, CD99, CD59, AK2, CHEK2, GANAB, CARMIL1, GNG12, RCBTB2, CPNE3, TCTN2, COBL, STXBP1, MGP, ACD, AKR1B10, CLDN10, FBLN1, PSAP, YBX3, SH3YL1, CD58, IKBKE,
TM6SF1, GASK1B, OXA1L, TMEM176A, AGT, DSG3, MGAT4A, GPR183, MYL6B, TEX10, LAGE3, SLPI, ST3GAL5, ADD3, STAT3, RUNX1, ADM, SRPX, PRRG1, MORC4, SERPINB1, ETS1, FOXD1, COL6A1, BMP4,
KLK10, CLEC11A, ATP2B4, CIAPIN1, PLPP3, BHLHE41, PSMC3, ERGIC3, SCCPDH, ABLIM1, MT1X, ALDH2, TM4SF4, PFDN5, LRIG1, GRN, RASSF2, KRT1, DCN, EVA1B, SPINK5, CYB5A, TUBB2A, SLC27A2, ELANE,
SFTPB, ACYP1, MFHAS1, LGALS4, CA2, SQOR, SPRR1B, CD34, DSP, MACF1, ZYX, GPER1, LPL, VAT1, RGCC, CNOT4, NUSAP1, SLC26A2, RETREG1, LIF, PLEKHA1, U2AF1, FCGBP, PDZK1, MYBL2,
HSPA12A, SULT1C2, SCD5, SPRY2, PPARG, ZNF423, WDTC1, GSTT1, MT1HL1, OXTR, ASH2L, ABCG1, DSG1, TRAF3IP2, CENPE, SHTN1, NT5C2, FN1, ATP6V0D1, KRAS, ATP6V1D, HAL, PXDN, EFNB2, CD200,
ADGRG1, VSIG4, EFCAB14, SERPINA3, MYO5C, TMEM176B, SPP1, CHI3L1, ALDH1A2, IL17RB, SSBP2, CLIP3, PDIA3, ATP5MC2, S100A7, ASS1, OLFML3, IMPA2, CFDP1, F13A1, SCN3A, MAX, COL1A2, ATF3, CHAC1,
MAFF, HOXB7, SPRR1A, TSFM, BPHL, CA12, FBLN5, LY96, IFT88, ACADM, GADD45B, ALPK3, TIMM9, WSB2, DCSTAMP, C5AR1, EGR3, FTO, SOX11, SMCO4, CALML3, LRRC17, KLF2, EIF4EBP1, KHDRBS3,
PTPRZ1, PTX3, MSLN, PDE4B, NUPR1, SPRR2B, FABP4, RPS6KA2, CD14, TNFAIP8, ENPP1, INPP5F, FMO1, ARFIP2, THBS2, ANXA5, RHOC, KLK13, GCH1, HIVEP2, SLC43A3, MUC5B, TRAPPC3, FRY, DNAJC15,
MOXD1, AMPH, AK4, CAMK2N1, ERAP1, GOLM1, STC2, TLR4, MBP, HOXB6, ZBTB18, NAT1, OPHN1, LAMA3, TMSB15A, PTPRE, DOK5, ATP1A1, IER2, PELI1, S100A11, MT2A, HOXC6, SERPINB4, FZD6,
CYTL1, TFF2, MT1G, SPINT1, XPNPEP1, ABAT, IER3, TNFSF4, MUC5AC, SERPINB9, ALDH1A1, ARC, KLF4, DNAJA3, SPON2, DLK1, TREM2, HSD17B2, CXCL14, SERPINA1, FBN2
